Organism: Homo sapiens
Source: Harmonizome dataset LINCS L1000 CMAP CRISPR Knockout Consensus Signatures
Set type: gene perturbation
Association: gene-gene associations by differential expression of gene A following perturbation of gene B
Measurement: gene expression by L1000 assay

Increased expression (250):
FABP4, SCGB2A2, BEX1, SPINK1, AKR1C3, NID2, TFPI2, COQ8A, APOD, KANK1, PEG10, SCGB1D2, KRT18, TENT5A, DHRS2, KRT7, POSTN, MTCL1, ALDH1A1, PLAAT3, DLK1, CHGB, LGALS3BP, HSD17B2, RNF128,
CTSZ, TOX3, ANXA4, DKFZP586I1420, MGLL, HK2, GNA11, SCUBE2, KRT8, PLOD2, TBX3, ITIH5, CACNA1A, JCHAIN, TFF1, KRT19, TMT1A, PLCB4, SNAP25, ZBTB35, COL15A1, EPS8, CRYAB, SLC25A46, PBX1,
SFRP1, TGFBR3, ADIPOQ, RBPMS, PDZK1, CPE, MALL, CITED2, GLS, TRIO, ARNT2, LGR5, ST18, MMP3, CALB2, UPF3A, RUFY3, TM4SF1, TENT4A, PKP2, STC2, ADIRF, SLC38A1, HEPH, HSPA1A,
CD36, MAT2A, OGT, ZSCAN18, TFF3, PTGIS, GSE1, CD320, CLDN1, PCNA, EPCAM, PEG3, LUC7L3, PHACTR2, MGP, RHOBTB1, CXCL9, HNRNPA2B1, DCLK1, EPB41L3, AMOTL2, ZMIZ1, PLIN1, GAREM1, TLE2,
CILP, SLC25A13, COL1A2, HSPB8, GOLGA8A, COBLL1, FUBP1, DHDDS, EIF1AY, RTN4, EXOSC10, ZFC3H1, DDAH1, TCTA, BTBD3, CRABP1, GPX3, RGS5, COL4A5, ALB, TSPAN13, ZBTB16, AGR2, NEUROD1, MFAP5,
CCL8, SLC3A1, NECTIN3, PLK2, PDK4, SH3GL2, CXCL11, SCG5, GOLGA8H, SUSD5, WSB1, MSH2, AREG, ACD, PCSK5, NEAT1, RELN, MET, USP22, GABRE, TPD52, TTC39A, MT1M, NANOG, PPM1B,
CRIM1, CDKN2A, PDGFD, EFHD1, LSM5, SEPTIN10, ABCA8, ARHGAP29, PLXNC1, SAP30, DNAJA3, VEGFC, SULT1C2, CHGA, COL14A1, RND3, AOC3, NYNRIN, PRKCZ, GNG11, SETBP1, ADI1, ORC1, TM4SF4, SGCG,
HNRNPM, ENPP1, APOH, LIN28A, USP48, DYNLL1, FKBP4, PDE1A, CHMP4A, RERE, HMGN3, PDE10A, TMEM135, RBM26, RTN3, SMARCC2, SNTB2, INA, SCGN, LDOC1, HNRNPH3, TIMM13, EIF5B, MFAP4, ARID5B,
MERTK, S100P, INSM1, WASHC4, SAMD4A, TSPAN4, SLC7A8, FRS2, MYB, H1-2, RRAGC, CXCL13, LEP, BST2, ANPEP, SLC7A1, PMP22, RASA4, FBXO21, ADH1B, DIP2C, APOB, ABAT, HOXB6, COL3A1,
FBXO11, FNDC3B, CEP170, ZMYM2, TSPAN8, TSPYL5, ACKR1, GLA, ACADVL, CPSF6, ID4, PHIP, GGT1, CPM, KRT20, CFD, SNX1, ASPH, MB, ZNF117, HHEX, ASNS, RSRP1, ATP2A3, CCP110

Decreased expression (250):
IGFBP2, IKZF1, EMX2, RGCC, CHI3L1, RGS10, LAPTM5, MOXD1, CEMIP, CXCL8, S100A2, TBX2, IFITM3, AQP3, NKX3-1, HOPX, NRGN, EYA2, CSTA, S100A8, DDX11, FABP7, LTF, BBOX1, TNFAIP3,
NR1H2, GSTA4, HEY1, C1orf54, IDH2, XPO7, NEBL, CHI3L2, GNAS, ADORA2B, IFITM2, TNC, NFKBIE, SLC7A11, NUSAP1, MEF2C, GPM6B, SERPINB3, CES1, MEIS1, LCP1, SAT1, ABHD2, MSMO1, KRT6A,
GYPC, CNTN1, MSLN, CHST1, RUBCNL, CYB561, CETN2, FPGS, SERPINB4, EVI2A, RASGRP1, NPY, RRAGD, KRT5, RAMP1, BAALC, RNF167, HAUS4, DLD, R3HDM4, NPIPB3, EPHA4, RELB, MXRA7, CD52,
BPIFA1, FOXG1, TGFBI, CD99, AQP4, COG2, SOD2, SORD, SCGB1A1, PDE4B, SH3BGR, AHNAK2, PLAUR, CLCA2, CH25H, RFC2, LCN2, EIF2S3, GLTP, RAP2C, ZNF264, ETHE1, MSMB, BLNK, MAGT1,
DNAJB9, TRMT2B, TBXA2R, COL18A1, APOC2, ATP6V1F, SERPINA3, GPR137B, ITGB2, DAZAP2, IFITM1, WLS, CD27, COXFA4L2, NCKAP1L, RANBP9, FCMR, RNASET2, S100A9, OLFML2A, LGALS1, RNH1, LTBP1, GUK1, SLC6A8,
PRR7, ID3, FEZ1, SIRT3, GPNMB, RGS1, KCNN4, METRN, MED6, F12, CEACAM5, PRMT1, PIK3R1, MARCKSL1, ANXA6, NSDHL, NCF2, GPR37, CCN2, CX3CR1, RPP40, LEF1, POPDC3, ATP12A, HPCAL1,
IL17RA, ECM1, RPA2, F13A1, TM9SF3, SLA, HOMER2, PADI2, PRKCQ, KIF3B, ACOT9, SCAND1, COCH, DCXR, ATXN1, ALDOC, MUC16, EIF3D, RPP14, HLA-DRA, MUC5AC, SLC39A8, GPSM2, ABLIM1, CDH3,
CD4, EFHC2, PITX1, PTGES, PRKAG1, ATP6V0E2, ARHGEF3, NRN1, CD74, KLF2, CD2, GNA15, LGALS9, YPEL1, PECR, BLVRB, HPF1, HBB, NOD2, PHACTR1, BCL3, GPC1, FAM107A, EMP3, CDK5,
NIP7, HSD11B1, CD53, ENC1, LPAR6, KRT1, STAG3, ETNPPL, EFNA3, GSTT2, TRPS1, MAL, TMEM14B, LCP2, ECI2, RCN2, FOXC1, IDS, LY6H, IFI44, TRPM4, RAB17, HLA-DRB1, LBH, LAMP3,
TUBB2A, FGGY, TMEM255A, ARAP2, HPGD, HP, ENO2, CARHSP1, GAS2L1, RBM38, PSMD6, AZIN1, ZNF652, CHODL, UFM1, TMOD1, CD300A, BAG3, DOCK4, CMTM6, CLEC7A, BPHL, GFUS, BCL11A, DYRK3

Set: KCNQ5
potassium channel, voltage gated KQT-like subfamily Q, member 5. This gene is a member of the KCNQ potassium channel gene family that is differentially expressed in subregions of the brain and in skeletal muscle. The protein encoded by this gene yields currents that activate slowly with depolarization and can form heteromeric channels with the protein encoded by the KCNQ3 gene. Currents expressed from this protein have voltage dependences and inhibitor sensitivities in common with M-currents. They are also inhibited by M1 muscarinic receptor activation. Multiple transcript variants encoding different isoforms have been found for this gene. [provided by RefSeq, May 2009] (NCBI Entrez Gene Database, 56479)
Link: https://ncbi.nlm.nih.gov/gene/56479
